Organism: Mus musculus
Source: Enrichr library HDSigDB Mouse 2021
Set type: gene signatures collected for Huntington's disease research
Resource: https://www.hdinhd.org/

Genes (231):
Aplp1, Gap43, Insyn1, Bex1, Trank1, Ncan, Sv2a, Rnf112, Negr1, Pcp4, Luzp2, Slc6a1, Cspg5, Brsk2, Scg2, Ptprn2, Chga, Pacsin1, Nptx1, Rph3a, Nell2, Lonrf2, Dclk1, Nalcn, Trim9,
Myo5a, Rgs7, Slc7a11, Slc24a2, Sgip1, Rgs8, Celf3, Mlc1, Kif5a, Cend1, Rbfox1, Gnao1, Ppp1r1a, Rab15, Chgb, Baalc, Kcnq2, Dpp10, Mag, Mapk10, Fez1, Dgkb, Cdk5r2, Adgrb2, Kif5c,
S100b, Nrcam, Amph, Jph4, Pcdh9, Tubb3, Cpe, Crmp1, Vsnl1, Dnm1, Icam5, Ppm1e, Phactr3, Slc17a7, Dpp6, Chn1, Ddn, Scn4b, Adcy1, Grm5, Bcas1, Penk, Ppfia3, Phyhip, Edil3,
Tubb4a, Akap6, Acsl6, Slc1a3, Glrb, Adgrb1, Kcnc2, Gad2, Diras2, Lhfpl4, Tmem130, Camk2a, Ptprz1, Tmem59l, Scn2b, Kcnc4, Pcsk2, Stmn3, Celf4, Nrsn1, Scrn1, Ctnna2, Zcchc12, Atcay, Cadps,
Fbxl16, Vxn, Anks1b, Ptn, Ogdhl, Sez6l, Uchl1, Kif1a, Atp1a2, Grin1, Apod, Sez6, Sult4a1, Cacna2d3, Lrrtm2, Cap2, Slc6a17, Scn1a, Faim2, Gabra1, Cplx2, Gpr37l1, Pcdh10, Bcan, Nat8l,
Nefl, Nrgn, Ryr2, Gria1, Bsn, Golga7b, Snap91, Cd109, Unc13a, Hpcal4, Cacng7, Camkv, Stmn2, Miat, B3gat1, Snap25, Fam163b, Plppr4, Rasgef1a, Mpped1, Prkar1b, Phyhipl, Scg3, Syt13, Gria2,
Mobp, Svop, Nrxn3, Myt1l, Sv2b, Rgs4, Lrp8, Nefm, Sphkap, Kcna6, Cnr1, Syn2, Cntn1, Hpca, Sncb, Syp, Osr1, Slc8a2, Shank1, Ndrg4, Scg5, Fam131b, Kcna1, Gpr88, Tub,
Ap3b2, Sh3gl2, Celf5, Mbp, Slc6a11, Spock1, Astn1, Cplx1, Elavl3, Ptprn, Stum, Unc80, Grik3, Gpr158, Septin3, Gad1, Gabrg2, Tmem179, Kcnt1, Cldn11, Chd5, Atp1a3, Ppp2r2c, Eno2, Arpp21,
Elmod1, Tyro3, Eef1a2, Galnt9, Fut9, Meg3, Rab3c, Rasgrf1, Rims1, Snph, Stmn4, Celsr3, Srcin1, Nsg2, Cnksr2, Jph3, Tmod2, Gpm6b, Rimbp2, Kcnc1, Ptpn5, Dlg2, Begain, Shisa7, Abcg4,
Opcml, Arnt2, Gabrb2, Scn2a, Cadm2, Mapk8ip2

Gene list: Liver RNA M10 Module (Purple) PMID26900923
Study: PMID:26900923
